# K562 AG-14361 100NM 24H

Organism: Homo sapiens
Source: Enrichr library Sciplex Drug Perturbation Signatures 2025
Set type: genes differentially expressed after treatment with a drug or compound
Resource: https://jaspar.elixir.no/

Up-regulated or higher (498):
ABCC1, ABHD18, ABL1, ABL2, ACO2, ACTR3C, ADAMTS3, ADD3, ADNP, AFF1, AFG1L, AFG3L2, AGO4, AGPAT4, AGTPBP1, AK1, AKAP10, AKIRIN1, AMBRA1, ANAPC7, ANK1, ANK3, ANKRD27, ANKRD36, ANKS6,
AP2A1, AP2M1, APOC1, ARB2A, ARHGAP18, ARHGAP6, ASCC3, ASH1L, ASPM, ATE1, ATF7IP, ATG12, ATG7, ATL2, ATP11B, ATP1A4, ATP2A3, ATP5MC2, ATP6V1G1, ATRX, ATXN7, ATXN7L1, AUP1, BABAM2, BAZ2B,
BCAT2, BIRC6, BSG, BTAF1, BTBD9, CAB39, CALN1, CALU, CAPZA2, CARD11, CATSPERB, CBL, CBR4, CCAR1, CCDC138, CCDC14, CD164, CD2AP, CD46, CDC42SE2, CDK4, CDK5RAP2, CENPB, CENPP, CEP128,
CEP95, CERS6, CERT1, CFAP161, CFAP97, CHD4, CHD6, CHD7, CHEK2, CHST11, CKAP5, CLPTM1, CMBL, CMC4, CMPK1, CNKSR3, CNOT6, COA7, COMMD1, COMT, COP1, COPE, CORO2A, COX19, CPSF4,
CREB3L2, CSDE1, CSNK1A1, CSPP1, CTSC, CTTN, CUL1, CUL3, CUX1, CYCS, CYRIB, DAZAP1, DCAF7, DCTPP1, DDOST, DDX5, DENND4A, DENND5B, DLGAP3, DMD, DNAH14, DNAJB6, DNAJC1, DNAJC5, DNAJC6,
DNAJC8, DOCK2, DROSHA, DYM, DYNC2I1, E2F3, ECHDC1, ECI1, EEF2, EGF, EHMT1, EIF2AK3, EIF3B, EIF3H, EIF3I, EIF4A1, EIF4G3, ELF2, ELL, ERN1, ERP44, ESRRB, FAM120B, FAM168B, FAM222B,
FAM78A, FAM91A1, FARSB, FBXL20, FBXO11, FBXO46, FGF13, FHIT, FLNA, FOXK2, FOXO3, FTO, FUBP3, GABRG3, GALNT5, GAPDH, GDNF, GINS4, GMPR, GNAQ, GOLGA3, GOLM2, GOLPH3, GPBP1, GPBP1L1,
GPC5, GPD2, GRB10, GSE1, GSPT1, HBG2, HEATR5B, HEPH, HIBADH, HIBCH, HIP1, HMGB1, HOOK3, HS2ST1, HS3ST3A1, HSPA4, HSPG2, HUWE1, IGF2BP1, IGSF1, IL23R, INIP, INTS13, INTS6L, IRAK1,
IST1, KANSL1, KATNBL1, KAZN, KCNH2, KCNQ5, KCTD20, KEAP1, KIAA0319, KIAA1958, KIF13A, KIF18A, KIF18B, KIFC3, KLHL18, KLHL5, KMT2C, KPNB1, LARP4B, LARS1, LIMA1, LIN9, LMNA, LNPK, LRCH3,
LRPPRC, LRRFIP2, LTN1, LYRM4, MAN1A1, MAP2K1, MAP4K3, MAP4K4, MAPKAP1, MARCHF6, MBD5, MCAM, MCM3AP, MECP2, MEF2A, METTL5, MLLT10, MPHOSPH9, MRPL47, MRPS35, MSH3, MSN, MTDH, MYCBP2, MYL6,
N4BP1, NAPEPLD, NBAS, NCK1, NCK2, NCOA6, NDUFS6, NF1, NFATC3, NFE2L1, NIBAN2, NKTR, NLK, NMU, NOP58, NR6A1, NRIP1, NSD2, NSUN6, NUDCD1, NUDT3, NUMB, NUP107, NUP214, NUP62,
NUP93, OCIAD1, OSBPL3, OXCT1, P2RX1, PACS1, PACSIN2, PAN3, PARD3B, PBK, PCM1, PDLIM7, PDSS2, PHF20L1, PHGDH, PHTF2, PLCL1, PLEKHA5, POLR3A, PPFIA1, PPM1F, PPM1H, PPP1R12C, PPP1R9B, PPP2R2D,
PPP3CC, PPT1, PRKD2, PRPF38B, PSMA4, PSMA5, PSMD1, PSMD2, PSMF1, PTBP2, PTCD3, PTGES2, PTGES3, PTH2R, PTK2, PTK2B, PTPN11, PTPRJ, PUM2, PUM3, QKI, RAB22A, RAB35, RAB6A, RAD51B,
RALY, RAP1A, RARS1, RARS2, RASSF1, RBBP6, RBFOX2, RBM23, RBM39, REST, RNF111, RNF138, RNF145, RNF157, RNF19A, RNF4, RNGTT, RORA, RPL23A, RPL29, RPL6, RPLP1, RPLP2, RPS21, RPS6KC1,
RREB1, RSRC1, RSU1, RYBP, SAMD4A, SASH1, SATB2, SCAF11, SCLT1, SELENOI, SEMA4B, SEPTIN6, SERPINA2, SERPINB9, SERTAD2, SETD5, SFMBT2, SFPQ, SGMS1, SHROOM1, SIL1, SLC19A2, SLC20A2, SLC25A21, SLC25A37,
SLC2A1, SLC39A11, SLC4A2, SLMAP, SLTM, SMARCB1, SND1, SNRNP70, SNRPE, SNX29, SNX31, SNX6, SNX9, SOS1, SOS2, SPAG9, SPAST, SPATS2, SPG11, SPIRE1, SPTBN1, SQLE, SRBD1, SRRM2, SSR2,
SSX2IP, ST3GAL2, STAT3, STRIP1, STXBP5, SUFU, SWI5, SYMPK, TAF15, TAGLN2, TALDO1, TANGO2, TAPBP, TARS1, TASOR2, TBC1D5, TBK1, TENM1, TET1, TFR2, TFRC, TGFBR1, TGOLN2, THOC2, THRB,
TIAM2, TMEM245, TMEM65, TMEM69, TMOD3, TNFAIP8, TNRC6A, TNRC6B, TOP2A, TOX4, TPST2, TPX2, TRAM2, TRAP1, TRIM14, TRIO, TTBK2, TTC28, TTC9C, TTL, TUBA1B, TUBB4B, TUT4, TXLNG, TXN2,
TYW1B, UBAP2, UBE3C, UBE4B, UBR4, UGGT1, UNC13D, UQCRC2, USP37, USP49, USP54, USP6NL, UTP20, VDAC2, VEZT, VPS51, VPS54, WDFY3, WDPCP, WDR43, WNK1, XKR3, XPC, XPR1, YES1,
YIF1B, YWHAE, ZBTB35, ZC3HC1, ZCCHC7, ZDHHC14, ZFAND3, ZFP64, ZMYM1, ZMYM4, ZNF143, ZNF280B, ZNF398, ZNF407, ZNF557, ZNF592, ZNF609, ZNF644, ZNF652, ZNF714, ZNRF2, ZRANB3, ZZZ3

Down-regulated or lower (499):
AAK1, ABCB10, ABHD5, ACACA, ACBD3, ACSM3, ACTN4, ADAR, ADGRE2, AKAP9, ALDH1A2, ANKRD26, ANTXR2, APLP2, ARF1, ARHGAP15, ARHGAP21, ARHGAP42, ARHGEF12, ARID1B, ARL8B, ASAP1, ASPH, ATAD2B, ATP2B1,
ATXN2, AXIN1, BBX, BCAT1, BCOR, BDP1, BICRAL, BMAL2, BNIP3L, BPTF, BRAF, BRCA1, BRD10, BRIP1, BSDC1, BTBD7, BTRC, BUB1, BUD23, C2CD5, CAPN2, CAPRIN1, CASS4, CATSPER2, CCDC47,
CCDC57, CCDC88A, CCDC91, CCNY, CCSER2, CD44, CD53, CDC14A, CDC27, CDCP1, CELF1, CENPC, CENPF, CEP170, CEP350, CHD8, CLASP1, CLIC4, CLTC, CNOT10, COPA, COPB1, CORO1C, COX5A, CPED1,
CRY1, CTDSPL2, CUL5, DARS1, DCAF6, DDB2, DDI2, DDX46, DDX50, DEGS1, DFFA, DGCR2, DHX9, DIAPH1, DLG1, DMTF1, DNA2, DNAJC7, DNASE1, DNM1L, DNMT1, DRC8, DSCAM, DSTYK, DYNC1H1,
ECPAS, EFCAB10, EFTUD2, EGFL7, EIF1, EIF2B3, EIF3J, EIF4G1, EIF4G2, ELOF1, ENO1, ENOSF1, EP400, EPB41, EPC1, EPHB6, EPS15, ERC1, ERCC8, ERI3, ERMAP, ETV6, EVI5, EXO1, EXOSC10,
FAM120A, FAM168A, FANCA, FBXL13, FBXO42, FBXW11, FCHSD2, FDPS, FNDC3A, FOXP1, GABRE, GALNT2, GANAB, GARRE1, GATA2, GATAD2B, GCLM, GFPT1, GGA2, GGA3, GLYR1, GMCL1, GMPS, GOLGA1, GOLGB1,
GPATCH8, GPHN, GPN3, GSK3B, GSR, GSTP1, GTSE1, GYPE, H2BC11, HBE1, HDAC2, HDAC4, HDGF, HECTD4, HLCS, HMGA1, HNRNPA3, HNRNPC, HNRNPD, HNRNPR, HNRNPUL1, HOXB3, HSP90B1, HSPA5, HSPA8,
HYCC2, ICE2, IGF2BP2, IGF2R, IPO7, IPO9, IQGAP1, IREB2, ITFG1, ITGB1, JADE1, JAK1, JAK2, KANK2, KAT2B, KCNK1, KCTD13, KDM1A, KDM2A, KDM3A, KDM5A, KDM5B, KHDRBS1, KHSRP, KIAA0319L,
KIF14, KIF15, KIF20B, KIF21A, KIF2C, KLF6, KLHDC10, KPNA3, KPNA4, KRT18, KRT8, KYAT1, LAPTM4B, LDLR, LIMD1, LLGL2, LPCAT3, LRBA, LRRC8B, LSG1, LTBP1, LUC7L, LYN, MACC1, MAN1A2,
MAN2A1, MAP3K5, MAP4, MARCHF3, MAST2, MBNL1, MBNL2, MCEE, MCM10, MCM3, MED13, MED27, METTL8, MFGE8, MGA, MIER1, MKI67, MKLN1, MOB1B, MON2, MPZL1, MRPS18B, MRTO4, MSMO1, MTCL2,
MTF2, MTFR1, MYB, MYLIP, MYO18B, MYO1D, MYO1E, N4BP2L2, NCALD, NCOA3, NDUFAF6, NDUFS4, NDUFS5, NEMP1, NFAT5, NGLY1, NIBAN1, NME7, NMT1, NNT, NPEPPS, NQO2, NR2C1, NRDC, NRF1,
NSD1, NSRP1, NUP153, NUP155, NUSAP1, OGA, OPA3, OSBPL8, OSBPL9, P4HA1, P4HB, PA2G4, PABPC1, PBRM1, PCDH9, PCSK7, PDIA3, PDIA4, PDLIM5, PDZD8, PFDN2, PHC3, PHF19, PHIP, PHTF1,
PI4KA, PI4KB, PIK3CA, PKM, PKN2, PLCB1, POFUT3, POGZ, POLE2, POLR1A, PPIB, PPIG, PPM1B, PPP1CA, PPP1CB, PPP1R12A, PPP1R12B, PPP1R8, PPP2R5C, PPP3CB, PPP4R1, PPP6R2, PRKAR2A, PRKCA, PRKCSH,
PRMT3, PROC, PRR14L, PRR16, PRRC2C, PSMA1, PSMA2, PSMB1, PSMD8, PTPN7, PTPRC, PUM1, PXDN, QSOX1, R3HDM1, RABEPK, RABGAP1L, RAD18, RAI1, RAP1GDS1, RB1CC1, RBM10, RBM26, RBSN, RC3H1,
RC3H2, RDX, RELN, REPS1, REV3L, RFC2, RFWD3, RIC8B, RINT1, RO60, ROCK2, RPL12, RPL15, RPL18, RPL19, RPL27A, RPL28, RPL34, RPL36, RPRD1A, RPS2, RPS6, RPS6KA5, RRAS2, RTN4,
RUNX1, RUSC2, SAFB, SBF2, SCAF8, SDC3, SDF2L1, SDHB, SEC31A, SEMA3A, SEPTIN7, SERBP1, SETD2, SIPA1L1, SIRT1, SKP1, SLC25A1, SLC25A25, SLC29A2, SLC6A6, SLC7A11, SLC7A6, SMAD3, SMARCA4, SMC1A,
SMC4, SMCHD1, SMG1, SMG6, SMYD3, SNW1, SORBS1, SOX6, SPECC1, SPPL2A, SPPL3, SPTLC2, SQSTM1, SREBF2, SRPK2, SRRM1, SRSF4, SSBP3, ST3GAL1, STAT2, STAT5A, STAT5B, STAU1, STIL, STK24,
STK4, SUMF1, SUPT3H, TAC4, TACC3, TAF1, TAF1D, TAF4B, TASOR, TBL1XR1, TCF12, TCF7L2, TFPI, TGFB1, THSD4, TIAL1, TMEM135, TMEM165, TMEM41B, TNIK, TNPO2, TOP1, TP53, TRAPPC8, TRAPPC9,
TRIM24, TRIM33, TRIM37, TRPC1, TRPC4AP, TSC22D2, TSLIG1, TTC3, TTLL10, UBB, UBE2D2, UBE2K, UBE2L3, UBE2Z, UBE4A, UBL4A, UBN2, UBR5, UBXN4, UGGT2, UIMC1, USP20, USP25, USP32, UTP6,
VOPP1, VPS13B, VPS53, VPS8, VWDE, WWOX, YEATS2, YTHDF3, YWHAG, YWHAZ, ZBTB11, ZBTB38, ZC3H4, ZC3HAV1, ZDHHC5, ZEB2, ZFC3H1, ZFPM2, ZFYVE9, ZMPSTE24, ZMYND8, ZNF106, ZNF654, ZNF75A
